Organism: Homo sapiens
Source: Enrichr library MCF7 Perturbations from GEO
Set type: genes differentially expressed in MCF7 cells after a perturbation
Resource: http://www.ncbi.nlm.nih.gov/geo/

Up-regulated or higher (203):
ACTN4 ALDOA ANXA2 ANXA2P2 AP1S1 AP2M1 AP2S1 AP3S1 APP ARPC1A ARPC1B ARPC2 ARPC3 ATP5F1B ATP5F1E ATP5ME ATP5MG ATP5MJ ATP5MK ATP5PF ATP6AP1 ATP6AP2 ATP6V0B ATP6V0C ATP6V0D1
ATP6V0E1 B2M BANF1 BCAP31 BLOC1S5 BOLA3 BSG BZW1 C12orf57 CAP1 CAPNS1 CD63 CD81 CDIPT CETN2 CFL1 CHCHD2 CMC2 COX5B COX6B1 COX7A2 COX7C COX8A COXFA4 CRABP2
CSDE1 CSRP1 DAD1 DBI DCAF6 DDOST DSTN EEF1A2 EEF1D EEF2 EI24 ELOB ENO1 ETFA FAU FIS1 FLNA FTL FUCA2 FXYD3 G6PD GADD45A GFUS GNG10 GPI
GPX4 GTF3A HACD3 HDAC1 HDGF HMGN3 HNRNPA3 HSBP1 HSD17B10 HSP90B1 IFITM2 IFITM3 ISCU ITM2B KLF10 KRT81 LAMTOR1 LAMTOR5 LAPTM4A LAPTM4B LGALS1 LY6E MDH2 MEST MIF
MT-ATP6 MT-CO1 MT-CO2 MT-ND2 MT-ND3 MT-ND4 MTCH1 MUCL1 NDUFA1 NDUFA13 NDUFB9 NDUFS5 NDUFS6 NEDD8 NHP2 NME1 NME1-NME2 NOMO2 NPTN NSA2 NUTF2 OST4 P4HB PABPC3 PARK7
PDIA6 PEBP1 PFDN5 PFN1 PGAM1 PKM PLP2 POLR2G POLR2J PPIB PPIC PPM1D PPP1CA PPP4C PRDX4 PRDX5 PRELID1 PRMT1 PSAP PSMA7 PSME1 PSME2 RBM24 RBM4 RPL19
RPL22 RPL27 RPL29 RPL36A RPN1 RPN2 RPS14P3 RPS26 RPS5 RPS8 RPS9 S100A10 S100A11 S100A13 S100A16 S100P SDCBP SEC61G SETP4 SH3BGRL SKP1 SLC25A39 SLC39A6 SLIRP SMIM14
SNRNP25 SNRPD2 SOD1 SPINT2 SRP14 SRSF9 SSR4 SUMO3 TAGLN2 TALDO1 TFF3 TIMP1 TM9SF2 TMBIM6 TMEM14A TMEM258 TMSB10 TOMM7 TPI1 TSPAN13 UBL5 UQCRH UQCRQ VDAC2 YBX1
YWHAB ZFAS1 ZNG1A

Down-regulated or lower (397):
SEPHS2, SLBP, MAPK6, RHPN2, CDCA4, TFF1, SNHG1, SNRPD1, INTS13, HSPA5, FSAF1, TSPYL5, TPX2, TTK, GAS5, RAB9A, NR2F2, GRHL2, NUP37, GLRX2, NOC3L, JAGN1, DBF4, AHSA1, AFG3L2,
PSMD6, LYSET, H2AZ1, TARS1, ID2, GOLPH3, ANLN, CCND1, TRIB3, DNAJA3, HMGB2, EIF4B, ITPRID2, AARS1, LOC100129361, C14orf119, CLDN3, STAU1, ZNF146, C6orf62, NBPF11, MRPL14, PFDN4, CHTOP, KPNA2,
HSPB1, NDC80, EPS8, SAPCD2, UQCRFS1, MRFAP1, SNW1, SDC3, DHX15, MIR21, NUP107, NOL11, CMTR2, NRIP1, DDX39A, FAHD1, MAEA, CYREN, NOP58, EIF2S2, PTP4A2, LOC100506847, RACGAP1, HNRNPDL, SPIN4,
EBAG9, MTIF2, PTGES3, MOB4, UBC, HSPA1A, WWP1, EEF1A1, PTRH2, CCNE2, PCBP1, ARL8B, MFAP1, SRSF3, KDM2B, RPS6KB1, EXOSC8, PSMG1, AMD1, TMEM60, WDR82, XPO1, RPS20, MRPL36, SEMA4C,
PSMG2, GDI2, RIOX1, BUB3, KIF20A, BTG1, CDKN1B, INTS8, DNAJB1, TUBB, FTSJ3, BRIP1, PRMT6, HNRNPF, PBDC1, RRS1, RARS1, RMND1, TMEM203, UBR7, BLOC1S4, RAD21, PNRC2, ZNF410, ISCA2,
ZNF706, MRPL10, GINS1, ATXN7L3B, SMG8, EMG1, MCM7, CTCF, BMI1, RPL36AL, SACK1D, IDI1, HUWE1, IRS1, BCAS2, SRP19, METTL23, CEP55, ADNP, NORAD, TSPYL4, PLK2, DNAAF2, UTP18, DNAJA1,
TRMT10C, IMP3, HYLS1, TUBD1, GMNN, PLEKHF2, NBPF15, GPRC5A, UBA2, HMGB3, MLPH, C17orf58, ATOSA, PCNA, SLC38A1, ARF6, RAB1A, RBM39, DHX40, RNPS1, RBM23, RMI1, PRIM1, TDP2, MEPCE,
PSMC6, ATAD2, NBPF9, EIF4A3, EAPP, GPBP1, SRSF1, DYNLL1, CALM2, RPS17, SEMA3C, NUP35, YWHAG, PARP2, CCNB1, EEF1A1P9, PRR11, MRM2, MAGEF1, NMD3, CCT2, POP7, SYTL5, TUBB4B, DKK1,
PEX11B, FADD, TMEM138, PDCD10, MORF4L2, KRT18, LMBR1, RSRC2, NOL7, VPS72, PPP1CC, SMIM15, NOA1, LINC01003, MCL1, LEO1, H3-3B, C2orf69, CXXC5, UBE2C, ASNS, RFC3, TPT1, ARMCX6, KLF4,
NCOA3, SLC35A1, ZFP62, PUM2, GTF2IP1, FEN1, TOMM70, MELK, CBX4, DKC1, DCPH1, CDK1, ATF4, RSL24D1, JUND, UBE2T, RRAGA, SQLE, RNF114, AZIN1, PNRC1, AMIGO2, MBD4, SMNDC1, CSE1L,
H2AX, XBP1, WBP11, PNMA1, PPP1R15B, MRPS18B, MAT2A, KIF2C, EIF3E, C19orf48P, CDT1, ZNF217, CDKN3, CCNA2, ZWINT, ZNF367, GARS1, SAC3D1, KLHDC2, APPBP2, MTERF3, NET1, ACTG1, RPL41, TUBB2A,
NUSAP1, NBPF14, PDF, TUBA1C, UBQLN2, GOLGA5, CDK7, ANP32B, NARS1, MRPS23, RPS4X, TMPO, SACK1B, RMI2, MRFAP1L1, FAM220A, TMEM263, MOAP1, CEBPZ, SRP68, GSKIP, ELF1, LRATD2, EIF5, NIF3L1,
FBXO5, PUF60, RRM2, BAMBI, CD24, TRIM37, AIMP2, RPL30, UNG, NCOA4, STARD7, PRPF4, RPF2, DIABLO, SRSF2, RFC4, NUP85, MRPL9, HIF1A, PRC1, PSMC2, UBE2S, WDR3, CENPA, HSPA1B,
LOC729680, CDC123, KRT80, MAIP1, HERPUD1, ATP1B1, SYTL2, FAM217B, METTL13, APEX1, RPL23A, SNHG8, MRPL27, MARS1, MMADHC, MRPS2, TUBB3, XPOT, RPL7L1, ZCCHC8, SMC4, RAB5A, TYW2, VMP1, USP10,
TOPBP1, TNFRSF12A, HJURP, ESRP2, NUDT19, HMMR, CKS2, HSPA8, ZFP36L2, GNL3, CEBPB, PSMG3, EED, ATXN1L, UHRF1, RAD51C, HSPH1, HEATR6, ESRP1, TAF7, MTHFD2, GNA13, EIF2A, CDV3, TXNIP,
EZH2, F8A1, RUMY4, CPSF3, USP1, ABCE1, IARS1, EMC2, ARMC1, TFAP2C, IRF2BPL, TUSC1, SFN, DLGAP5, MRPL15, KIFBP, SLC38A2, PITPNB, UBB, RAN, AURKA, RAP1B

Gene set: PHA-793887 GSE19638 mcf7:142
Study: GSE19638
